# Sarcoma-Associated Fine-Tunes Manipulating Quality GSE144747 2

Organism: Homo sapiens
Source: Enrichr library RNAseq Automatic GEO Signatures Human
Set type: genes differentially expressed between conditions of a GEO RNA-seq study

Up-regulated or higher (250):
WNT3, LTBR, HIVEP1, CDH1, TMEM14B, CCL20, MAFG, UVSSA, USP40, GALNT1, CXCL8, KCTD4, SCGB3A2, BCHE, FJX1, ANXA8, GDF15, DKK1, CYP26B1, H2AC6, RGS2, CYRIB, IL20RB, PIGW, EMP1,
FBXL17, MMP1, GBP2, DDB2, AHSA2P, INTS2, HMOX1, VEGFC, BIRC3, TGM4, EMC3-AS1, AMIGO2, TAPBP, SLC22A5, RBM12B, LUM, PLAU, HOXB9, PLPP6, MACROD2, ICAM1, ALDH16A1, SPHK2, UBE2D1, MARVELD1,
HEXB, ITGA3, CSF1, SLC41A1, H4C9, ZBED8, JADE2, LIMA1, SYPL1, FAABTP, H2AC19, ANXA1, MTHFD2L, MYH3, RTL8A, SLIT2, CTNND1, LETMD1, CRYBG1, H2AC25, PPM1H, RGMB, CLDN1, FZD5, KLF7,
ARHGEF2, KRT80, MICA, GREM1, STING1, NHLRC3, TTC19, ZPR1, MAGEF1, PI15, LRRK1, H2BC5, ATXN3, DDX39B, APBB3, CALB1, TSPYL4, CTSA, MYO1G, NEDD9, DOCK2, PEX12, RNF11, TRPC1, ZNF623,
LIPH, TGIF1, H2BC12, H2AC11, NFKBIA, SRPRA, CDKN2D, SLC7A7, SHOC1, UGT8, RNF145, NSD1, ADAMTS6, PFN2, MMP24OS, HAS3, ID3, RP5-862P8.2, VPS26A, NFKB2, CD74, TRIM25, C6orf120, ZBTB35, STK31,
AREG, UBD, APOBEC3C, EXOSC6, GADD45A, CRIPAK, GALNT3, IFI16, MEX3C, C11orf71, OPTN, IL6R, PAXIP1, LXN, PIGS, FGF23, SERPINB9, SPIN4, CFB, CRIM1, AC097374.2, TNFAIP3, H2BC8, FMN1, HOXB8,
TIMP2, OAS3, CDC42EP3, BMP5, H1-0, EPM2AIP1, EPSTI1, TSPAN12, TTC39A, GLIPR1, LRP11, ERLIN1, SOD2, SCNN1A, EID2, HEXIM1, ACTBL2, FAM218A, ZNF217, COL24A1, CYP1B1, GABRP, LAMC2, KDM1B, COL7A1,
CTAGE4, IL7R, CLIP1, ADAMTS5, S1PR1, HHLA1, MFSD11, TMTC2, TTC32, INPP4B, ZFAND6, SDC4, ENTREP3, KCTD13, MLLT11, ZCCHC3, TCEA2, ELF3, PCF11, RUMY1, VARS2, TXNRD1, KLRC1, EPHA2, PDGFB,
HSPB1, ENPP2, CFH, ZBTB1, SPATA20, DDAH1, H2BC21, MARCHF9, H4C8, TAF5, SP1, IER2, SCG5, MIDN, FGFBP3, ZFTRAF1, TRIM52, DNAJC25, IFIT2, GOLGA8J, P3H4, PPP1R18, DRAM1, TP53INP2, C22orf39,
MSH3, VXN, JUND, PLAUR, CXXC4, ZNF706, HBEGF, ANKRD28, EID2B, APOL6, GNPDA1, RPL26L1, CHPF, RBM24, CCDC80, GOLM2, H2BC12L, RBM12, H2BC9, ZBED11, CTAGE8, TNFRSF10D, CPM, FAM156A, SLC44A3-AS1

Down-regulated or lower (250):
TIMELESS, PCGF3, UBE2V2, ELFN1, PFKP, LTAP1, TBC1D16, STAT5B, HPS3, ZIC1, R3HDM1, SLC2A1, PFKFB3, TEX2, SEPTIN9, POGLUT2, EPHB2, SNX8, RFLNB, PAQR8, ARHGAP35, MRI1, RAB15, FADS2, ADGRA2,
MPST, RAB40B, GLCE, P4HA1, KCTD21, NRDC, IGFBP3, UBA1, HPCAL4, GCNT1, HSPG2, ZMYND11, AFAP1L1, IPO9, PPP1R3B, HPCAL1, STC1, FAM163A, CRABP2, KIAA0513, ACSF2, SLC51A, RAB20, HIP1, IL18BP,
KRCC1, BCKDHB, PLAGL1, EIF4A3, COQ5, TSPAN2, TMEM123, THOC7, FADS1, CERK, NCK2, DBNDD1, MAP2K2, ARSD, EGFR, DNAJC13, RNASET2, EDEM3, DAPK1, ZMYM4, APOL1, AHCYL1, SLC1A1, FAM234A, LDAH,
ELFN2, F3, HOGA1, SPP1, PUDP, THRB, RNF157, COMT, NIPSNAP1, SLC44A2, KLHL21, DAP, NRG1, PLCB4, TACC2, UMAD1, PLAC8, GYS1, SEMA5A, GSTCD, TBC1D22A, RAB7B, SH3KBP1, SLC25A43, BMP6,
DNAJA3, PRKACB, TBC1D5, ENOSF1, GRAMD4, KCNH1, SLC25A17, FBXW8, UROS, CCM2, PDE6D, SPN, ZDHHC13, CERS5, TP53, CFAP97, HDAC4, FAM81A, CNOT11, UCP2, MPP2, ZMIZ2, OLFM2, DAG1, ADAM28,
THOP1, TMEM106B, FARP1, CANX, NES, R3HDM4, ADAMTS12, GCNA, KYAT3, TBCEL, POMT1, DNAH17, PCK2, STAT1, KDM4B, ZNF358, BRCA1, TFCP2, MRLN, ENOX2, EPAS1, UQCC2, DHRSX, GLDC, ZNF185,
CHLSN, LRRC20, FMNL3, AP2A1, CDH16, CHST12, CCDC167, KLHDC10, ARMCX2, DHTKD1, BRI3BP, AGAP1, SDC3, CAPN5, ZYG11B, BIVM, ZER1, GK, OPN3, IDH2, SMIM14, SRRT, KLHDC3, SPDL1, PDK1,
WDR59, SLCO2B1, IFFO2, GGT6, DECR1, MSRB1, CCDC57, TRIM5, TNS2, IQSEC1, ATP10A, SNX10, AIMP2, SERPINF2, USO1, FSTL3, DZIP3, IGFBP7, METTL3, NAV1, SERTAD4, TCAF1, MSX1, TRAP1, APIP,
BTBD2, TAF12, IL34, ARHGEF1, DGKZ, COPB2, SULT4A1, RSPO3, UNC5A, CD99L2, IL13RA1, ALDH1L2, DPY19L4, TOP6BL, HNF1B, ARHGEF10, SKP2, SLC7A5, PDZD4, GNG4, PRKACA, EFNB3, MRAS, SDHA, ATR,
FLYWCH2, ASB13, NHSL3, PDCD6, AARS1, FLOT2, TENM4, DDIT4, WBP1L, APOL2, PLEKHA2, RNF146, H6PD, CCDC92, MAP2, SMYD2, ALDOA, SLC29A4, MYOM2, RHBDF2, CHCHD4, ACOT13, AMMECR1, MEIOSIN, TULP3

Study: GSE144747
